CPC013 MCF7 6H-BRD-U82589721-10.0
Homo sapiens, Enrichr library LINCS L1000 Chem Pert

Set type: genes differentially expressed after treatment with a drug or compound
Resource: https://clue.io/

Up-regulated or higher (71):
SIGLEC8, ITIH4, DUSP22, CACNG4, CLEC10A, PIP, ZRSR2, EI24, ALDOC, H2BC4, POU3F2, PIGF, DNAJC22, H1-10, ARID5B, AP3B1, PNP, WNT7A, GSAP, KNOP1, DTNB, RAD50, BAHCC1, FAM234B, ACD,
COCH, MIS18A, NEU2, IDH3G, MLNR, CYP2E1, PATJ, ACTL7A, ENTPD4, LILRB3, BCL7C, CNPPD1, MAPKBP1, SPICE1, INF2, OCEL1, INKA2, TBC1D1, C1orf116, KCNK15, CEP104, PIP4K2A, CCND2, MAPRE3, WSB1,
CD3G, PRPF18, DYRK2, WSB2, CLDND1, IMPG1, SZRD1, LAPTM5, EEF1D, IPPK, ODR4, PTPRF, NTRK2, TAF1A, SRCAP, CNTFR, KCTD14, NRXN2, PTPRJ, P4HA2, ALG12

Down-regulated or lower (86):
GBP2, RPN1, HAMP, ARID4B, HDLBP, EHMT1, AAK1, OTUB1, BCL6, ATP6V1D, RAI14, PRB1, PVRIG, CD7, PLK1, FKBP4, ZNF586, HLTF, APBB2, GPR161, AOAH, CREBL2, HTATSF1, CRHR1, DHRS2,
CD6, HNRNPH2, RETREG2, GNPDA1, CRB1, CMPK1, DEPDC5, DEGS1, ALOX12P2, HROB, BCAR3, ICAM3, DNAJC4, DSCC1, AMBRA1, FBRS, RFC2, PLXND1, CDC6, DSG2, NGRN, CCL5, CPNE3, DRD1, DNAJA3,
GNPAT, TRIB1, SINHCAF, GJB3, ASIC2, GPX3, GIP, SKIC2, NOSIP, HCN2, EIF2AK1, TXNL4B, ALDH9A1, ANKHD1, HEBP1, POLD4, SATB1, ALAD, CNOT4, SLC19A4P, SQOR, ACTB, HADHA, C3, NUP93,
CD86, METRN, DSCR4, KXD1, ARFIP2, DPYD, HLF, ALOX15B, ATXN1, FGF18, STAT5B
